Berbamine (dihydrochloride)_A549
Homo sapiens, Harmonizome dataset Tahoe Therapeutics Tahoe 100M Perturbation Atlas

Berbamine (dihydrochloride) perturbation in A549 cell line (Tahoe Therapeutics)

Set type: drug perturbation
Association: gene-drug perturbation associations by differential expression of gene following drug perturbation
Measurement: gene expression by RNA-seq

Increased expression (100):
- ANXA2 (annexin A2)
- MDM2 (MDM2 proto-oncogene)
- SPTBN1 (spectrin beta, non-erythrocytic 1)
- SERPINE1 (serpin family E member 1)
- PABPC1 (poly(A) binding protein cytoplasmic 1)
- EGFR (epidermal growth factor receptor)
- PTPRJ (protein tyrosine phosphatase receptor type J)
- HSP90AB1 (heat shock protein 90 alpha family class B member 1)
- PCBP2 (poly(rC) binding protein 2)
- HSPA5 (heat shock protein family A (Hsp70) member 5)
- VCL (vinculin)
- GBE1 (1,4-alpha-glucan branching enzyme 1)
- SPAG9 (sperm associated antigen 9)
- NAV2 (neuron navigator 2)
- GPRC5A (G protein-coupled receptor class C group 5 member A)
- CLTC (clathrin heavy chain)
- ABTB2 (ankyrin repeat and BTB domain containing 2)
- ABL2 (ABL proto-oncogene 2, non-receptor tyrosine kinase)
- AP2B1 (adaptor related protein complex 2 subunit beta 1)
- ITGB1 (integrin subunit beta 1)
- PLOD2 (procollagen-lysine,2-oxoglutarate 5-dioxygenase 2)
- TBC1D22A (TBC1 domain family member 22A)
- DYNC1H1 (dynein cytoplasmic 1 heavy chain 1)
- RAB1A (RAB1A, member RAS oncogene family)
- GFPT1 (glutamine--fructose-6-phosphate transaminase 1)
- MYOF (myoferlin)
- ANKRD11 (ankyrin repeat domain 11)
- RTN4 (reticulon 4)
- BZW1 (basic leucine zipper and W2 domains 1)
- ARHGAP26 (Rho GTPase activating protein 26)
- SEC31A (SEC31 homolog A, COPII component)
- NFAT5 (nuclear factor of activated T cells 5)
- HSP90B1 (heat shock protein 90 beta family member 1)
- PKM (pyruvate kinase M1/2)
- CTBP2 (C-terminal binding protein 2)
- GOLGB1 (golgin B1)
- SAMD4A (sterile alpha motif domain containing 4A)
- HSP90AA1 (heat shock protein 90 alpha family class A member 1)
- GNPDA1 (glucosamine-6-phosphate deaminase 1)
- YWHAZ (tyrosine 3-monooxygenase/tryptophan 5-monooxygenase activation protein zeta)
- BTBD10 (BTB domain containing 10)
- EPAS1 (endothelial PAS domain protein 1)
- UBC (ubiquitin C)
- TM4SF1 (transmembrane 4 L six family member 1)
- RND3 (Rho family GTPase 3)
- ASCC3 (activating signal cointegrator 1 complex subunit 3)
- GLS2 (glutaminase 2)
- ANXA5 (annexin A5)
- CALU (calumenin)
- CRIM1 (cysteine rich transmembrane BMP regulator 1)
- ARIH1 (ariadne RBR E3 ubiquitin protein ligase 1)
- HNRNPA2B1 (heterogeneous nuclear ribonucleoprotein A2/B1)
- TBC1D8 (TBC1 domain family member 8)
- ERRFI1 (ERBB receptor feedback inhibitor 1)
- ELL2 (elongation factor for RNA polymerase II 2)
- BNIP3L (BCL2 interacting protein 3 like)
- IQGAP1 (IQ motif containing GTPase activating protein 1)
- ENO1 (enolase 1)
- TRA2A (transformer 2 alpha homolog)
- ZNF207 (zinc finger protein 207)
- ADAM17 (ADAM metallopeptidase domain 17)
- TOP2A (DNA topoisomerase II alpha)
- HSPA9 (heat shock protein family A (Hsp70) member 9)
- MYO1E (myosin IE)
- ZFC3H1 (zinc finger C3H1-type containing)
- FLNA (filamin A)
- NDEL1 (nudE neurodevelopment protein 1 like 1)
- GPATCH2L (G-patch domain containing 2 like)
- MYO1B (myosin IB)
- KIRREL3 (kirre like nephrin family adhesion molecule 3)
- AGAP1 (ArfGAP with GTPase domain, ankyrin repeat and PH domain 1)
- TNIP1 (TNFAIP3 interacting protein 1)
- SF3B1 (splicing factor 3b subunit 1)
- HUWE1 (HECT, UBA and WWE domain containing E3 ubiquitin protein ligase 1)
- ECT2 (epithelial cell transforming 2)
- UBA6 (ubiquitin like modifier activating enzyme 6)
- WDR43 (WD repeat domain 43)
- AHR (aryl hydrocarbon receptor)
- PDLIM5 (PDZ and LIM domain 5)
- CLINT1 (clathrin interactor 1)
- CMIP (c-Maf inducing protein)
- AUTS2 (activator of transcription and developmental regulator AUTS2)
- BLZF1 (basic leucine zipper nuclear factor 1)
- RASA2 (RAS p21 protein activator 2)
- SUCO (SUN domain containing ossification factor)
- SRP54 (signal recognition particle 54)
- FNDC3B (fibronectin type III domain containing 3B)
- GOSR1 (golgi SNAP receptor complex member 1)
- PALM2AKAP2 (PALM2 and AKAP2 fusion)
- ERN1 (endoplasmic reticulum to nucleus signaling 1)
- ACTR3 (actin related protein 3)
- ZSWIM6 (zinc finger SWIM-type containing 6)
- PSME4 (proteasome activator subunit 4)
- MCTP1 (multiple C2 and transmembrane domain containing 1)
- EIF1 (eukaryotic translation initiation factor 1)
- RFFL (ring finger and FYVE like domain containing E3 ubiquitin protein ligase)
- UBR5 (ubiquitin protein ligase E3 component n-recognin 5)
- GPC6 (glypican 6)
- LRPPRC (leucine rich pentatricopeptide repeat containing)
- MORF4L2 (mortality factor 4 like 2)

Decreased expression (100):
TMSB10, MT2A, RPS19, FTH1, FTL, PAPPA, MT1X, CYP24A1, RPLP1, IGFBP4, SEMA4B, PDE10A, RPL26, BHLHE40, THSD4, COXFA4L3, RPS3, SLC35F3, CSGALNACT1, KYNU, PITPNC1, BASP1, SMAD3, ZBTB20, RPL12,
RPL13A, CA12, RPL19, PFN1, RNF213, RPLP2, BMERB1, TPM1, CD55, B2M, RPL37A, WSB1, RPL38, RPL28, NCOA7, RPS14, POTEF, RPL23, OSMR, RPS21, RPL18, ABCA1, RPS27A, HLA-B, RPS6,
RPS27, PTMA, TMSB4X, YBX3, RPL31, RPL36, ELF3, EEF1G, CCNL1, RPL4, RAI14, TGFBI, NUCKS1, RPS29, UQCRB, RPL36A, VIM, SLC7A11, TPT1, NDRG1, EIF4A1, TNS3, SLC25A37, RPL17-C18orf32, RPS13,
ID1, NTN4, TXNRD1, KRT81, NRP1, NCOR1, RPS12, RPS8, PGK1, RPL37, AXL, CYTH1, COL4A5, ABCC1, JUN, IFIT2, PCED1B, RPL8, LARGE1, SMYD3, IFNAR2, NFKBIA, TAF1D, AOPEP, VEGFA
